# Glutamatergic Neuron Gene Module 2 PMID19638972

Organism: Homo sapiens
Source: Enrichr library HDSigDB Human 2021
Set type: gene signatures collected for Huntington's disease research
Resource: https://www.hdinhd.org/

Genes (217):
ACTA1, ACTN1, ACVR2A, AKIRIN2, ANAPC16, ANGEL2, APH1A, ARF3, ARHGAP21, ARHGEF25, ARHGEF40, ATF1, B3GALT2, BACH1, BAIAP2, BCL2L11, BRPF1, BTG3, BUB3, C1QTNF12, CALN1, CAMK2B, CAMKV, CAPRIN1, CAPRIN2,
CBFA2T3, CCSAP, CDK5R1, CELF1, CETN2, CHST11, CLN8, CMPK2, CMYA5, CORT, COTL1, CPPED1, CROCC, CRYL1, CSGALNACT1, CTNNB1, DLG1, DLGAP4, DLK2, DMTF1, DRC1, DTWD1, DUSP18, EIF2S3, EIF2S3B,
ELK1, EPN2, ERLIN1, ETS1, FAM3C, FAM53C, FAM76A, FBXL3, FOXN2, FRMD4B, GABRB1, GATM, GNA13, GPR83, GPR85, H3-3A, H3-5, H3C13, H3C14, H3C15, HLF, HMCES, HMGB1, HMGN2, HNRNPDL,
HOPX, HPCA, HS2ST1, HS3ST1, ID3, IMP3, ING2, INTS7, IRAK1BP1, ITM2C, JUNB, KCNC4, KDELR2, KDM3A, KDM5B, KDM6A, KPNA4, LEPROT, LGALS1, LHX6, LIMD2, LIN7C, LMO7, LPCAT3, MACROD2,
MAFB, MAGI3, MAK, MAP7, MAST3, MATK, MAU2, MCL1, MCM3AP, MED23, METTL23, MID1IP1, MLEC, MMD, MME, MOXD1, MTF2, MTMR9, NAP1L1, NCOA6, NCOR1, NELL2, NFE2L3, NGEF, NIN,
NME7, NPHP1, NR3C1, NR4A1, NUP58, ODF2, OLFM1, OPN3, OTUB2, OTUD4, OTUD7A, PACRGL, PAPOLG, PCP4, PCSK2, PDK1, PDLIM7, PDS5A, PELI1, PER2, PHACTR1, PIP5K1A, PKIA, PLK2, POGLUT2,
POLR3K, PPFIA4, PPIL4, PPP1R1B, PRKAG2, PRKCB, PSD3, PYGB, QTRT2, RAB3D, RASGRF1, RASGRP2, RBM14, RBM14-RBM4, RBM26, RBM4, RBM7, RIOK3, RND3, RPS6KA1, RSPH3, RSRC2, SAMD8, SEC61A1, SECISBP2L,
SGCB, SIDT1, SIRAL1, SKA2, SLAIN1, SLC1A4, SLC35B3, SLC46A3, SLF1, SLITRK1, SMAD4, SMC4, SORT1, SPEG, SPOP, SUMO2, SUN1, SYNJ2BP, SYPL1, TALDO1, TBL1XR1, TDG, TIMP3, TM9SF2, TMPO,
TMTC4, UBR7, UGDH, USP2, USP47, UTRN, UTY, VCL, VPS26B, WBP11, WDR13, WDR77, WDR90, XPO1, YPEL1, YY1, ZNF277

Study: PMID:19638972
